BMY-7378
Homo sapiens, Enrichr library LINCS L1000 Chem Pert Consensus Sigs

Set type: genes differentially expressed after treatment with a drug or compound
Resource: https://maayanlab.cloud/sigcom-lincs/#/Download

Up-regulated or higher (246):
ACAA2, ADA, ADCY2, ADIPOQ, AGT, AIF1, AK4, ALG8, AMOTL2, ANXA3, AP1S2, APBB2, APLP1, APOBEC3A, APOBEC3B, ARMCX2, ASPA, ATP6V1D, AZGP1, BCL2L1, BIN1, CA12, CAP2, CAVIN1, CBX1,
CCL4, CCNC, CD14, CD151, CD200, CD300A, CD36, CD48, CD52, CD53, CD59, CD84, CD8A, CDC20, CDKN1B, CDKN3, CFB, CHI3L1, CHRDL1, CHRNA1, CLDN3, CLIC3, CLU, COL4A1, COMP,
COX16, CPB1, CRABP1, CREB1, CRK, CRYAB, CSRP1, CUEDC1, CX3CR1, CXCL10, CXCL12, CXCL13, CXCL14, CYB561, DACT1, DAPK1, DGKZ, DIPK1A, DKK1, DLGAP5, DNTT, DPYSL2, DUSP2, DUSP5, DVL1,
EBI3, EBNA1BP2, EDN1, EFNB2, EFNB3, EHD2, ELN, ENC1, ENPP1, EPB41L4B, EREG, FABP4, FABP7, FADD, FEZ1, FMO2, FPGS, FSD1, FSTL1, FZD4, G0S2, GAL, GALNT6, GAS1, GATM,
GBP1, GLS, GNA15, GNB2, GPR37, GTF3A, GTPBP8, GUCY1B1, GZMB, HAT1, HILPDA, HMGCS1, HOPX, HSPA6, ICAM2, ICE1, IDS, IFIT1, IFITM1, IFITM2, IFITM3, IGFBP4, IL2RB, IL32, IL7R,
IPO5, IRF4, KCTD14, KLF2, KRT14, LAMP5, LAPTM5, LDOC1, LPL, LST1, LTF, LY6E, MARCKS, MCOLN1, MCTS1, MCUR1, MICAL2, MMD, MNAT1, MREG, MRPL2, MRPL20, MRPL57, MRTO4, MYCBP,
MZB1, NES, NLK, NPDC1, NPR3, NSMF, NUP62, PAK1, PARVB, PCK1, PDLIM7, PHACTR2, PIP, PJA1, PLA2G2A, PLAAT3, PLEK, PLEKHM1, PLIN1, PLIN2, PLK1, PLOD2, PMVK, PNMA2, PODXL,
POLE2, POSTN, PPA1, PPBP, PRDX2, PRF1, PROM1, PRR7, PRSS3, PSMD10, PTGIS, PTRH2, PTX3, PUDP, PXMP2, QKI, RAC2, RASGRP1, RBP4, RBPMS, RFC3, RGS4, RND3, RPA3, RRP8,
RSAD2, S100A8, S100A9, SASH3, SCGB1D2, SCGB2A2, SERHL2, SIRT3, SLC1A3, SLC26A3, SLC29A1, SLC5A6, SLPI, SNX11, SPIN1, SPINK2, SRC, SRGN, SRM, STC2, STX1A, SUB1, SUCLA2, TAGLN, TCTA,
TEX10, TGFB3, TIMM9, TLK2, TM4SF1, TMEM158, TMEM164, TMEM176A, TNFAIP2, TNFRSF12A, TNNT1, TPM4, TPSB2, TSPAN3, TSPAN4, TSPAN5, VPS37B, VPS72, VTCN1, ZNF423, ZNF593

Down-regulated or lower (244):
RAMP1, TSPYL1, MS4A3, CMTM6, CD55, PPP3CA, PBX3, FZD6, MKNK2, C1S, PRP4K, RALB, IL1R1, TSPYL5, TMT1A, TNFRSF21, COL15A1, DEFB1, SPOCK2, TMPRSS4, AKR1B10, TCN1, SH3YL1, EEF1A2, CSAD,
ZCCHC2, HHEX, PIR, COL16A1, FRY, MAF, HAL, COX6C, CCL20, TMEM123, ARG2, WNK1, EHD3, PLPP1, UBE2B, GPR87, SFTPB, PAN2, MSMB, DKK3, VCL, HLA-B, TMPRSS2, NFIL3, ROBO1,
TACSTD2, PER1, AHNAK, ALDOC, APLP2, HECA, PDE8A, MYOF, HDAC1, SFTPA2, SCD5, SLC35A1, HOXC6, PID1, PRNP, DDX17, RGCC, EMP2, GOLGA8H, LEF1, COL21A1, HLA-DRA, DEGS1, DGKA, ZBTB16,
SERF2, MLXIP, PHB2, GDF15, ID1, CD44, ENO2, SREK1, RPS5, TCF21, PHF10, DAZAP2, NDRG1, SAT1, RFX5, SERINC5, CSTA, SQSTM1, CTSA, SCNN1A, PRSS12, CAST, ALDH1A1, IGFBP5, COLEC12,
RAB4A, PTK2, PIEZO1, SLCO3A1, IRS2, KDM5D, WNT5A, SLC19A2, MT1M, CYP4B1, TSPAN7, KRT13, COG7, CHP1, PIK3IP1, HACD3, LGALS3BP, BRD2, SLC2A3, ZDHHC17, FAM111A, SIK1, RPS4Y1, GOLGA8A, CD9,
GREB1, SERPINF1, AEBP1, ATF4, TAOK3, ITM2C, ARHGAP6, KRT6A, JUP, EPS8, ITGA6, SCPEP1, TCIM, PSAT1, TM9SF3, HMGN5, PTCH1, MME, MSLN, CKB, FHOD3, EIF1AY, WBP11, WDR26, SPINK1,
FOSL2, HERPUD1, SHROOM2, MXRA5, HNRNPA1, SATB1, SLC7A11, SPON2, FBLN1, TMBIM6, TXNL4B, TRIM2, TMEM255A, NR4A2, HSPA4L, CRYBG1, STAR, ACAT2, CDH1, CXADR, TOB1, GPNMB, NPIPB3, CD81, MMP11,
S100A10, SGK1, HOXB6, COPS7A, COL4A5, MICALL2, ZNF394, STAG3, YBX3, MAOA, DDX3Y, HSD11B2, HSP90B1, GOT1, PRAME, PCBP2, GULP1, TBC1D4, ARID4B, ANKRD55, TXNIP, AQP3, STON1, CLDN1, AKR1C3,
UST, SPINT2, TWF1, BCHE, WFDC1, RSRP1, HSPA4, GNS, EPCAM, PCOLCE2, ABCC1, GPX2, NUPR1, ABHD4, BTG2, TSPAN8, ACVR1B, DDIT4, SNX1, NOTCH2, MXI1, SERPINA1, M6PR, NQO1, HSPA1A,
TGFBR2, NBPF10, SORD, MAST4, IGFBP2, SERPINB6, ATXN7, PLCB1, DHRS2, TGFA, AKR1C2, GSN, ASNS, RPL10, AKR1C1, IL6ST, QPCT, GSR, RLN1
